# LJP006 LNCAP 24H-AZD-7762-10

Organism: Homo sapiens
Source: Enrichr library LINCS L1000 Chem Pert
Set type: genes differentially expressed after treatment with a drug or compound
Resource: https://clue.io/

Up-regulated or higher (61):
- ADGRE5 (adhesion G protein-coupled receptor E5)
- ALDH5A1 (aldehyde dehydrogenase 5 family member A1)
- AMIGO2 (adhesion molecule with Ig like domain 2)
- AQP3 (aquaporin 3 (Gill blood group))
- ASAH1 (N-acylsphingosine amidohydrolase 1)
- ATMIN (ATM interactor)
- BBOX1 (gamma-butyrobetaine hydroxylase 1)
- CCL5 (C-C motif chemokine ligand 5)
- CCND2 (cyclin D2)
- CD63 (CD63 molecule)
- CDKN1A (cyclin dependent kinase inhibitor 1A)
- CPE (carboxypeptidase E)
- DDB2 (damage specific DNA binding protein 2)
- DKK3 (dickkopf Wnt signaling pathway inhibitor 3)
- DPYSL3 (dihydropyrimidinase like 3)
- DSE (dermatan sulfate epimerase)
- ECM1 (extracellular matrix protein 1)
- ENTPD4 (ectonucleoside triphosphate diphosphohydrolase 4)
- ERBB2 (erb-b2 receptor tyrosine kinase 2)
- FEZ1 (fasciculation and elongation protein zeta 1)
- FILIP1L (filamin A interacting protein 1 like)
- FZD7 (frizzled class receptor 7)
- GADD45A (growth arrest and DNA damage inducible alpha)
- GREM1 (gremlin 1, DAN family BMP antagonist)
- H2BC21 (H2B clustered histone 21)
- H2BC5 (H2B clustered histone 5)
- HEPH (hephaestin)
- IER5 (immediate early response 5)
- INHBA (inhibin subunit beta A)
- JAG1 (jagged canonical Notch ligand 1)
- KRT6B (keratin 6B)
- LDLR (low density lipoprotein receptor)
- LYN (LYN proto-oncogene, Src family tyrosine kinase)
- MAMLD1 (mastermind like domain containing 1)
- MAN1A1 (mannosidase alpha class 1A member 1)
- MAPKAPK2 (MAPK activated protein kinase 2)
- MFSD1 (major facilitator superfamily domain containing 1)
- MMP1 (matrix metallopeptidase 1)
- OSBPL10 (oxysterol binding protein like 10)
- PLXNA1 (plexin A1)
- PLXNB2 (plexin B2)
- PTN (pleiotrophin)
- PTPRK (protein tyrosine phosphatase receptor type K)
- PYCARD (PYD and CARD domain containing)
- RPS6KA2 (ribosomal protein S6 kinase A2)
- S100A8 (S100 calcium binding protein A8)
- S100A9 (S100 calcium binding protein A9)
- SCNN1A (sodium channel epithelial 1 subunit alpha)
- SEMA6A (semaphorin 6A)
- SESN1 (sestrin 1)
- SH3BGRL (SH3 domain binding glutamate rich protein like)
- SOCS2 (suppressor of cytokine signaling 2)
- SPRY2 (sprouty RTK signaling antagonist 2)
- TIMP1 (TIMP metallopeptidase inhibitor 1)
- TRAK1 (trafficking kinesin protein 1)
- TRIB2 (tribbles pseudokinase 2)
- TRIM22 (tripartite motif containing 22)
- VEGFA (vascular endothelial growth factor A)
- YBX3 (Y-box binding protein 3)
- ZMAT3 (zinc finger matrin-type 3)
- ZNF91 (zinc finger protein 91)

Down-regulated or lower (102):
- AKR1C3 (aldo-keto reductase family 1 member C3)
- ARHGEF2 (Rho/Rac guanine nucleotide exchange factor 2)
- ASF1B (anti-silencing function 1B histone chaperone)
- ASPM (assembly factor for spindle microtubules)
- ASRGL1 (asparaginase and isoaspartyl peptidase 1)
- ATAD2 (ATPase family AAA domain containing 2)
- ATP1B1 (ATPase Na+/K+ transporting subunit beta 1)
- BACE2 (beta-secretase 2)
- BARD1 (BRCA1 associated RING domain 1)
- BCL11B (BCL11 transcription factor B)
- BIRC5 (baculoviral IAP repeat containing 5)
- BRCA1 (BRCA1 DNA repair associated)
- BUB1 (BUB1 mitotic checkpoint serine/threonine kinase)
- CA12 (carbonic anhydrase 12)
- CAV1 (caveolin 1)
- CBR3 (carbonyl reductase 3)
- CCNA2 (cyclin A2)
- CCND1 (cyclin D1)
- CD69 (CD69 molecule)
- CDC25A (cell division cycle 25A)
- CDC25B (cell division cycle 25B)
- CDC42 (cell division cycle 42)
- CDC6 (cell division cycle 6)
- CDCA4 (cell division cycle associated 4)
- CDK1 (cyclin dependent kinase 1)
- CDKN3 (cyclin dependent kinase inhibitor 3)
- CENPA (centromere protein A)
- CENPU (centromere protein U)
- CHEK2 (checkpoint kinase 2)
- CKS2 (CDC28 protein kinase regulatory subunit 2)
- CLU (clusterin)
- CXCL14 (C-X-C motif chemokine ligand 14)
- DCK (deoxycytidine kinase)
- DIO2 (iodothyronine deiodinase 2)
- DLGAP5 (DLG associated protein 5)
- DTL (denticleless E3 ubiquitin protein ligase adapter)
- ENPP2 (ectonucleotide pyrophosphatase/phosphodiesterase 2)
- EXO1 (exonuclease 1)
- EZH2 (enhancer of zeste 2 polycomb repressive complex 2 subunit)
- FABP5 (fatty acid binding protein 5)
- FANCI (FA complementation group I)
- FEN1 (flap structure-specific endonuclease 1)
- FOXM1 (forkhead box M1)
- GINS2 (GINS complex subunit 2)
- GLIPR1 (GLI pathogenesis related 1)
- GTSE1 (G2 and S-phase expressed 1)
- HBB (hemoglobin subunit beta)
- HILPDA (hypoxia inducible lipid droplet associated)
- HJURP (Holliday junction recognition protein)
- ID1 (inhibitor of DNA binding 1)
- IFI44L (interferon induced protein 44 like)
- IL13RA2 (interleukin 13 receptor subunit alpha 2)
- ITGA6 (integrin subunit alpha 6)
- KIF15 (kinesin family member 15)
- LAGE3 (L antigen family member 3)
- LPL (lipoprotein lipase)
- LTF (lactotransferrin)
- MAD2L1 (mitotic arrest deficient 2 like 1)
- MALL (mal, T cell differentiation protein like)
- MCM10 (minichromosome maintenance 10 replication initiation factor)
- MCM4 (minichromosome maintenance complex component 4)
- MCM5 (minichromosome maintenance complex component 5)
- MCM7 (minichromosome maintenance complex component 7)
- MELK (maternal embryonic leucine zipper kinase)
- MET (MET proto-oncogene, receptor tyrosine kinase)
- MKI67 (marker of proliferation Ki-67)
- MYBL2 (MYB proto-oncogene like 2)
- NCAPG (non-SMC condensin I complex subunit G)
- NET1 (neuroepithelial cell transforming 1)
- NFIB (nuclear factor I B)
- NSD2 (nuclear receptor binding SET domain protein 2)
- NUSAP1 (nucleolar and spindle associated protein 1)
- PALMD (palmdelphin)
- PBK (PDZ binding kinase)
- PCLAF (PCNA clamp associated factor)
- PLIN1 (perilipin 1)
- PLK1 (polo like kinase 1)
- POLE2 (DNA polymerase epsilon 2, accessory subunit)
- PRIM1 (DNA primase subunit 1)
- PTMA (prothymosin alpha)
- RAD51 (RAD51 recombinase)
- RNASEH2A (ribonuclease H2 subunit A)
- RPL39L (ribosomal protein L39 like)
- RRM2 (ribonucleotide reductase regulatory subunit M2)
- SHCBP1 (SHC binding and spindle associated 1)
- SLC26A2 (solute carrier family 26 member 2)
- SLC29A1 (solute carrier family 29 member 1 (Augustine blood group))
- SLC5A6 (solute carrier family 5 member 6)
- SMC2 (structural maintenance of chromosomes 2)
- SMC4 (structural maintenance of chromosomes 4)
- SPC25 (SPC25 component of NDC80 kinetochore complex)
- STC2 (stanniocalcin 2)
- STMN1 (stathmin 1)
- SUV39H1 (SUV39H1 histone lysine methyltransferase)
- TACC3 (transforming acidic coiled-coil containing protein 3)
- TOP2A (DNA topoisomerase II alpha)
- TPX2 (TPX2 microtubule nucleation factor)
- TRIP13 (thyroid hormone receptor interactor 13)
- TSPAN13 (tetraspanin 13)
- TTK (TTK protein kinase)
- TUBB (tubulin beta class I)
- UBE2C (ubiquitin conjugating enzyme E2 C)
